# ZBTB46

Organism: Homo sapiens
Source: Enrichr library LINCS L1000 CRISPR KO Consensus Sigs
Set type: genes differentially expressed after knockdown, knockout, mutation or overexpression of the named gene
Resource: https://maayanlab.cloud/sigcom-lincs/#/Download

Up-regulated or higher (243):
MARCKSL1, RHOB, VILL, KLK13, LTF, SFRP4, SLC5A6, CXCL8, AEBP1, PLAC8, TNFSF10, UBE2L6, HNMT, IFI44L, CXCL12, PDGFD, CLTB, SATB2, LAMA3, TCL1A, XAF1, PSAT1, STK38L, CRISPLD2, C1GALT1,
IFIT3, PYCARD, FDXR, NKG7, REG1A, KLK11, GAA, S100P, GCNT3, LGALS9, IFI44, IFI6, FOSL2, CEACAM1, COX15, TRIB2, GPR65, DES, PDZK1IP1, OLFML3, ISG15, KLF2, IER2, SERPINB1, CNOT4,
ORC5, PSMB9, NAMPT, C1S, ZNF518A, STEAP1, CCL5, OASL, KLK10, LRP4, TNIP1, TFF3, GABRP, POLR3G, STAR, MX2, MIA, CXCL1, KYNU, DHRS2, WLS, NAT1, HERC6, OLFM4, IFI35,
ARHGAP12, PLXNB2, TFF1, RRP12, SORD, IRF1, BAG2, MMP11, DNMBP, HLA-B, AOC1, CNN1, SLC25A13, CCL4, OAS2, AKR1B10, CFB, RTP4, GREB1, DNAJC12, PEG3, PAPOLA, CTNND1, DDX60, DRC9,
ADCY7, ARHGAP26, SLC6A14, IRF7, SERPINB9, AKAP12, ZDHHC6, NFATC3, TMPRSS2, SYNM, XBP1, EPS8L1, IFIT2, MICB, CLIP2, RNF144A, TSPAN8, CXCL3, RARRES1, RPS5, JMJD6, TYMP, IFI27, GALNT6, PCGF2,
GALNT10, MYB, IFITM2, PRR5, LGALS4, MX1, LIF, RELB, CCL20, STAT1, SERPINB4, ZNF212, BTN3A1, MAP4K4, DHCR24, MUC4, DUSP5, DHRS9, SLF2, SORBS2, TMC5, ALDH1A3, TTC39A, EXTL2, MUC5B,
FXYD3, CXCL5, GATA6, SEMA3B, SERPINA3, MUC5AC, IFIT5, SLC39A14, PTGES, SRPX, PSMB8, E2F2, PIEZO1, RSAD2, EPHB2, GFPT2, PNMA1, IFITM1, NES, MRPS16, DUOX2, LCN2, BIK, PI3, ATP6V0D1,
TSPAN7, SELL, CTH, ZNF410, IQGAP2, HERC5, SLC19A2, DEFB4A, NIP7, SERPINB2, ADAMTS5, TUBB2A, KLK6, NAV3, USP18, LGALS3BP, SOX9, RNF167, CXCL6, TCN1, KDM3B, COL5A2, CHD7, CREB3L1, TRIM16,
IGFBP4, LRIG1, MDK, FLNA, ANXA2, SERPINA5, SAMD9, LCP2, RUNX3, NINJ1, OTUB2, SERPINB3, BAMBI, UBA7, CDC42EP4, KLRK1, SULT1C2, S100A7, IRF9, PALLD, IFITM3, AZGP1, ANXA3, IFIH1, CSGALNACT1,
PACSIN2, IFIT1, BST2, ZBTB18, FUT2, MLPH, IL32, CASP10, AMDHD2, TM4SF1, PLAAT4, TNFAIP2, ABLIM1, PARP12, EGR3, REG3A, RRAD, GOLM1

Down-regulated or lower (246):
ABCC4, ACTR2, ADAMDEC1, ADAMTS1, ADIRF, ADM, AHR, AKR1C1, AKR1C2, ALDH5A1, AMIGO2, ANGPT1, ANK3, ANKRD11, ANO10, APOLD1, AQP1, AREG, ARHGEF12, ARL6IP5, ASB8, ATP1B3, ATP8B1, AUTS2, BAD,
BCAP31, BEX4, C4BPA, CACNA2D2, CADM1, CBX1, CCL19, CCNB2, CD163, CD40, CD52, CD9, CDH13, CEP350, CGA, CHI3L1, CHRM3, CLU, CNIH4, CNOT7, COBLL1, COL4A5, CPE, CREBL2, CRISP3,
CTSD, CTSZ, CUX1, CXADR, CXCL14, CYB5R2, CYP4B1, DAB2, DCSTAMP, DDX21, DENND1B, DIP2A, DLC1, DNAJA3, DNM1L, DNMT3A, DOCK9, EBAG9, ECHDC3, EDIL3, EEF1E1, EIF1AX, EIF2S3, ELF5, EMX2,
ENY2, ETNPPL, EXPH5, FAM13A, FAR2, FBN2, FBXW12, FCN3, FGFR3, FHL1, FKBP5, FLRT3, FN1, FOLR1, FZD6, GGH, GNAS, GNG11, GOLT1B, GPNMB, GPR37, GREM1, GUCY1A1, GULP1, HAUS2,
HGSNAT, HOPX, HOXB2, HOXD1, ICA1, ID1, IDS, IGSF3, IL7R, IPO13, ITGBL1, KCNMA1, KLF5, KLF9, KRAS, L1CAM, LARP6, LDHB, LDOC1, LEPROT, LIMCH1, LITAF, LMO3, LOXL2, LPAR1,
LRRFIP1, LYPLA1, MAF, MAGEA3, MANSC1, MAOA, MAP7, MARK1, MECOM, MFAP3L, MMP9, MN1, MOXD1, MPZL2, MRPL13, MT1M, MTCL1, MYH10, NBPF10, NDNF, NDRG1, NEBL, NETO2, NMRK1, NNMT,
NPY, NTM, PAIP2B, PAM, PCK1, PCP4, PDE10A, PDGFC, PDPK1, PEG10, PERP, PFDN4, PHACTR2, PLA2G4A, PLCB4, PLEKHA1, PLEKHM1, PLPPR4, PRR11, PTHLH, PTPN13, PTPRM, RAB40B, RAD21, RAPGEF5,
RASA4, RBL2, RBM34, RBP4, RCAN2, RCN2, RDX, RETREG1, RFTN1, RGCC, RGS1, RIMS2, RNF128, ROBO1, SCARB2, SCGB2A1, SDC2, SEMA5A, SERPINA6, SERPINI1, SFTPB, SFTPC, SFTPD, SGCE, SIK1,
SIRT3, SLC17A5, SLC26A2, SLC34A2, SLC38A1, SLC3A1, SLCO3A1, SLIT2, SMC1A, SNX13, SPINK2, SYNGR3, TATDN2, TFPI2, THBS1, THBS2, TIMP3, TMEM47, TMEM50B, TNFRSF11B, TNS3, TOB1, TOX, TP63, TPBG,
TPD52L1, TPGS2, TRAM1, TRPS1, TSPAN13, TSPAN5, TSPYL5, TTLL7, UCHL1, UTRN, VAMP8, VIM, ZBTB38, ZC2HC1A, ZNF160, ZNF331, ZNF395, ZNF512B, ZNF611, ZNF652, ZNF721
